LJP006 A375 24H-dasatinib-0.37
Homo sapiens, Enrichr library LINCS L1000 Chem Pert

Set type: genes differentially expressed after treatment with a drug or compound
Resource: https://clue.io/

Up-regulated or higher (99):
ADARB1, ALDH3A2, APOD, B3GNT1, BCL6, BTG1, BTN3A2, C14orf132, C1R, C1RL, CAMK2N1, CAST, CEMIP2, CFD, CFH, CFI, CKAP4, COL21A1, COL9A3, COLEC12, CP, CPA3, CTSF, CYFIP2, CYP4B1,
DIAPH2, DST, DTX4, EFNA1, EPHA3, ERBB3, ETV1, FBLN1, FKBP11, FLRT3, GABARAPL1, GBP2, GRN, HLA-DMA, HLA-DPA1, HLA-DPB1, HLA-DRA, HOXA5, IGFBP4, IRS2, KAT2B, KIAA0485, KLF9, KRT20, LAMA4,
LAMB1, LAMB2, LGALS3BP, LGALS8, MAF, MAN1C1, MEIS1, MSRB2, MVP, NR4A2, NR4A3, NRCAM, NUPR1, ORAI3, PAM, PBXIP1, PCDH9, PIK3R1, PLAAT4, PLEKHA5, PLEKHB1, PLPP1, PRAF2, PRAME, PRKD1,
PROS1, PRUNE2, PTPRG, RHOV, RNASET2, RSRP1, SCPEP1, SELENBP1, SERINC5, SERPINF1, SIDT2, SKIC3, SLC4A4, SLC67A1, SYT17, TENT5A, TGFBR3, TPD52L1, TPP1, TRIM2, UPK3B, YBX3, YPEL5, ZCCHC24

Down-regulated or lower (98):
- C2CD2 (C2 calcium dependent domain containing 2)
- SPC25 (SPC25 component of NDC80 kinetochore complex)
- KRT6B (keratin 6B)
- ATAD2 (ATPase family AAA domain containing 2)
- CKS1B (CDC28 protein kinase regulatory subunit 1B)
- RRM2 (ribonucleotide reductase regulatory subunit M2)
- MCM2 (minichromosome maintenance complex component 2)
- CEP55 (centrosomal protein 55)
- FOSL1 (FOS like 1, AP-1 transcription factor subunit)
- KLK8 (kallikrein related peptidase 8)
- KRT16 (keratin 16)
- HOXC6 (homeobox C6)
- CCNE2 (cyclin E2)
- H2BC8 (H2B clustered histone 8)
- DHRS2 (dehydrogenase/reductase 2)
- TACSTD2 (tumor associated calcium signal transducer 2)
- TFF3 (trefoil factor 3)
- GALNT6 (polypeptide N-acetylgalactosaminyltransferase 6)
- MEX3D (mex-3 RNA binding family member D)
- JUN (Jun proto-oncogene, AP-1 transcription factor subunit)
- RAD51AP1 (RAD51 associated protein 1)
- BIRC5 (baculoviral IAP repeat containing 5)
- CLDN3 (claudin 3)
- KLK10 (kallikrein related peptidase 10)
- MCM10 (minichromosome maintenance 10 replication initiation factor)
- RAPGEF5 (Rap guanine nucleotide exchange factor 5)
- PBK (PDZ binding kinase)
- MMP1 (matrix metallopeptidase 1)
- KLK5 (kallikrein related peptidase 5)
- TPX2 (TPX2 microtubule nucleation factor)
- CDCA4 (cell division cycle associated 4)
- CDC6 (cell division cycle 6)
- CDC25A (cell division cycle 25A)
- MYBL1 (MYB proto-oncogene like 1)
- CENPU (centromere protein U)
- GAL (galanin and GMAP prepropeptide)
- AURKB (aurora kinase B)
- ZWILCH (zwilch kinetochore protein)
- ASF1B (anti-silencing function 1B histone chaperone)
- TNFAIP6 (TNF alpha induced protein 6)
- NEK2 (NIMA related kinase 2)
- PKP1 (plakophilin 1)
- TPM1 (tropomyosin 1)
- GINS2 (GINS complex subunit 2)
- MKI67 (marker of proliferation Ki-67)
- MCM4 (minichromosome maintenance complex component 4)
- MMP3 (matrix metallopeptidase 3)
- CDC45 (cell division cycle 45)
- POLE2 (DNA polymerase epsilon 2, accessory subunit)
- PI3 (peptidase inhibitor 3)
- HMGA2 (high mobility group AT-hook 2)
- ITGA6 (integrin subunit alpha 6)
- EFHD1 (EF-hand domain family member D1)
- CDC20 (cell division cycle 20)
- VRK1 (VRK serine/threonine kinase 1)
- MSMO1 (methylsterol monooxygenase 1)
- MYLK (myosin light chain kinase)
- DSC2 (desmocollin 2)
- PPIF (peptidylprolyl isomerase F)
- IL1R2 (interleukin 1 receptor type 2)
- CKS2 (CDC28 protein kinase regulatory subunit 2)
- TM4SF1 (transmembrane 4 L six family member 1)
- UPP1 (uridine phosphorylase 1)
- RFC5 (replication factor C subunit 5)
- KLK7 (kallikrein related peptidase 7)
- HELLS (helicase, lymphoid specific)
- FOXM1 (forkhead box M1)
- TIPIN (TIMELESS interacting protein)
- SERPINE1 (serpin family E member 1)
- PCLAF (PCNA clamp associated factor)
- NPY1R (neuropeptide Y receptor Y1)
- F3 (coagulation factor III, tissue factor)
- MAD2L1 (mitotic arrest deficient 2 like 1)
- ENOPH1 (enolase-phosphatase 1)
- CXCL14 (C-X-C motif chemokine ligand 14)
- GUCY1B1 (guanylate cyclase 1 soluble subunit beta 1)
- CCNA2 (cyclin A2)
- DNASE1L3 (deoxyribonuclease 1L3)
- COL6A2 (collagen type VI alpha 2 chain)
- TRIP13 (thyroid hormone receptor interactor 13)
- MCM5 (minichromosome maintenance complex component 5)
- ANPEP (alanyl aminopeptidase, membrane)
- KLK11 (kallikrein related peptidase 11)
- DTL (denticleless E3 ubiquitin protein ligase adapter)
- KCNE4 (potassium voltage-gated channel subfamily E regulatory subunit 4)
- LTF (lactotransferrin)
- TOP2A (DNA topoisomerase II alpha)
- DCK (deoxycytidine kinase)
- GATA3 (GATA binding protein 3)
- CDKN3 (cyclin dependent kinase inhibitor 3)
- KRT14 (keratin 14)
- MMP10 (matrix metallopeptidase 10)
- PLAU (plasminogen activator, urokinase)
- MMP9 (matrix metallopeptidase 9)
- KLK6 (kallikrein related peptidase 6)
- PAICS (phosphoribosylaminoimidazole carboxylase and phosphoribosylaminoimidazolesuccinocarboxamide synthase)
- BMAL2 (basic helix-loop-helix ARNT like 2)
- MYBL2 (MYB proto-oncogene like 2)
